Gene list: BRD-K23164928
Species: Homo sapiens
Database: Harmonizome dataset LINCS L1000 CMAP Chemical Perturbation Consensus Signatures
Set type: small molecule perturbation
Association: gene-small molecule associations by differential expression of gene following small molecule perturbation
Measurement: gene expression by L1000 assay

Increased expression (180):
IDE, ST3GAL5, UTRN, RHOF, ELAVL1, PLCG1, EML4, KIF1B, NOLC1, WDR55, AKAP13, ME2, LMO3, GSTM2, SH2D1A, CTDSP2, AGPAT3, PDE8A, RAB3GAP2, VPS13D, DLAT, CASK, NMB, NDC1, MAP3K1,
SETD1A, GLI1, ZNF43, DAPK1, CHD7, CHRNA5, FGD6, GSTM1, MYO1E, MVB12B, LRP8, SOX2, PAQR6, VILL, RPGR, POLG, SEPTIN8, PRKDC, BICRA, DGAT1, GDE1, EVL, ANKHD1, DDR1, RALGAPB,
FADS1, PWP2, RBMS2, HACD3, SCP2, ACSBG1, EZR, FAM222B, UCHL5, PLTP, NFX1, PCDHB3, UBAP2, PDK3, SPTLC2, ADGRE5, PNMA2, ALDH3B1, SEMA6A, CTNNA1, PMS2P3, PPP3CA, LARGE1, USP34, GTF2I,
POM121, AQP7, IRS2, DLEC1, STK24, MKI67, FOXC1, TMEM135, CYP11B2, RPLP1, ANKFY1, WDR48, TDRD3, HKDC1, RPS6KA3, CS, CERS2, RNF14, BPNT2, DNAJC10, TTLL3, NOD1, GNS, NOL6, SHMT1,
EIF2S2, CTSH, RDX, TRIM25, S100A10, HSP90AA1, TCF7L2, LIMK1, DDX27, ABR, MIEF1, DYNC2H1, GLUD2, LIPE, FKBP5, DIDO1, EIF5B, PTPRS, FLNB, PNMA8A, SIT1, SGK2, APOE, ZNF286A, HYDIN,
BAG1, APH1A, ID2, SLC19A1, PEX1, KIF13B, HNRNPF, RPSA, NUP188, FOXJ1, ATP2B4, TGM5, TMEM43, PDIA5, UCHL1, DDX10, PLCH1, ROM1, SMG7, CUX1, CTPS2, VANGL1, STRN, PLEC, LINC01260,
SLC22A5, UCKL1, SLC1A3, PRKX, ALDH18A1, AGBL2, RABL6, DNAH3, TCTN3, PARP4, TLE3, MICALL1, OSBPL9, LRRC23, PHF10, MLLT10, EFNA1, UNC45A, MDFIC, RBMS1, CPAP, CPVL, KDM5B, DDX46, SRSF10,
HNRNPDL, DTX4, DHDDS, LRIG1, CCL14

Decreased expression (245):
SMPX, GFOD1, LECT2, MEST, SLCO1B1, RCAN2, B3GALT2, TFR2, SRD5A3, MYBPC2, DNAJB14, CYP3A7, CYP4A11, ADGRA2, RGS4, AQP9, CPN2, LEPR, DIO1, OLFML1, F12, TFAP2A, APCS, CKM, SLC2A2,
POLR3B, CD19, SERPINA7, CDH13, ACSL4, SOCS3, ITGA8, ADH1A, PLG, VTN, DACT1, COX7A1, YIPF4, SERPINC1, TNNT3, PRR16, PRR15L, CETP, NRG1, LCN2, MBL2, MYH8, AMMECR1, PTGFR, MYOZ2,
ISL1, TBCCD1, CPB2, KCNH6, PROX1, CSRP3, ANGPTL3, PPFIBP1, RTN2, C8A, MYBPH, SEMG1, CYP2C8, ITIH1, ITIH3, CRP, KLHL41, F10, NPC1L1, HTR2C, SIRT5, UGT2B4, COL3A1, HAO1, TES,
GABRA3, TAF13, APOOL, SLITRK3, CFB, KNG1, TMOD1, ARSJ, LRTM1, HPR, CFHR4, AIRIM, F13B, HMGN4, SLC4A1AP, SLC34A1, ASGR1, CASQ2, ASGR2, KRT23, FUT1, FGF14, CFHR2, TRH, MYL2,
CDK14, G6PC1, IFITM2, SNAI2, G3BP2, G0S2, HECW1, TDO2, GYPA, SIX2, SLC26A4, C8G, TMEM39B, C9, HSPB3, CYP2E1, CCL16, F8, HBD, GUCY1A1, SPTA1, APOM, PCDH12, MAGIX, TBX5,
VNN1, NGFR, PHACTR1, ZP2, IL1RN, CMKLR2, CNPY3, C6, HP, KCNJ2, ACTA1, SLC38A4, AGTR1, KRTAP1-1, APOBEC2, MTERF3, SOCS5, SGCD, HRC, LDB2, RASIP1, SYNPO2L, TNNT1, ATP1B4, PID1,
SCGB2A2, ARL15, KLHL29, LIPC, P2RX1, COL6A3, AGXT, C7, APOC3, CDH11, TRIAP1, MYOT, F9, PAH, TRA2B, DPYS, AGFG2, HAX1, KCNK3, TNNI2, FTCD, MPPED2, NSUN7, CDC42EP3, TMEM35A,
CPEB3, ROBO1, VPS52, AKR1C4, AFM, GREM2, SCN9A, ACTR3, NLGN4Y, IRF9, SIRT4, MYH3, SNAP91, BLZF1, BRDT, CETN3, RAB33B, GHR, VWA1, TRPC4, PCYOX1L, HFE, PDZRN3, PON1, INSL3,
SLC38A2, FAM3A, CHAC1, PDHA2, KCNMA1, ESM1, TBCC, C8B, NEK2, SEMG2, SERPIND1, SCN11A, TMEM39A, PIGV, RNF34, IGLL1, REEP1, ZNF223, CYP39A1, VNN2, FPR1, RHBG, WDR70, TNNC2, HLA-F,
LRP6, DCN, H2AZ1, FABP4, IFITM3, TMEM183A, LDB3, COL1A2, HSD17B3, SRD5A1, ITGA1, CFHR5, ARG1, TTI2, APOA1, CACNA1A, GAS2, KRT12, LUM, PIP
